Organism: Homo sapiens
Source: Harmonizome dataset Carcinogenome Chemical Perturbation Carcinogenicity Signatures
Set type: small molecule perturbation
Association: gene-small molecule perturbation associations by differential expression of gene following small molecule perturbation
Measurement: gene expression by L1000 assay

Increased expression (21):
ABCC5, MLLT11, CXCR4, SSBP2, NOTCH1, CHN1, STIMATE, MAP7, LCN2, SFTPB, NUDT9, FCHO1, EGF, LPAR2, AMDHD2, MNAT1, TREM1, SLC35A3, ATP2C2, CEP57, ENTPD3

Decreased expression (14):
- IARS2 (isoleucyl-tRNA synthetase 2, mitochondrial)
- VAT1 (vesicle amine transport 1)
- PKIG (cAMP-dependent protein kinase inhibitor gamma)
- NISCH (nischarin)
- NGRN (neugrin, neurite outgrowth associated)
- PCNA (proliferating cell nuclear antigen)
- RAI14 (retinoic acid induced 14)
- SNX11 (sorting nexin 11)
- MAPK3 (mitogen-activated protein kinase 3)
- RSAD1 (radical S-adenosyl methionine domain containing 1)
- CYP11A1 (cytochrome P450 family 11 subfamily A member 1)
- PECR (peroxisomal trans-2-enoyl-CoA reductase)
- HMGN4 (high mobility group nucleosomal binding domain 4)
- TRPM8 (transient receptor potential cation channel subfamily M member 8)

Gene list: CRCGN013_HEPG2_24H:B18
p-nitrosodiphenylamine 1.26 um perturbation at 24 h in HEPG2 (Carcinogenome)
